# BA-70-LV41_1uM

Organism: Homo sapiens
Source: Harmonizome dataset NIBR DRUG-seq U2OS MoA Box Gene Expression Profiles
Set type: drug perturbation
Association: gene-drug perturbation associations by differential expression of gene following drug perturbation
Measurement: gene expression by RNA-seq

Dose=1uM, Rosmarinic acid, Angiogenesis Inhibitors;4-aminobutyrate transaminase inhibitor;Antioxidants targeting ABAT (Novartis, 5281792)

Increased expression (7):
- SSR4 (signal sequence receptor subunit 4)
- RPL37 (ribosomal protein L37)
- RPS27 (ribosomal protein S27)
- PPDPF (pancreatic progenitor cell differentiation and proliferation factor)
- C19orf33 (chromosome 19 open reading frame 33)
- RPS15 (ribosomal protein S15)
- PSMB3 (proteasome 20S subunit beta 3)

Decreased expression (1):
LRRC37B

Link: https://pubchem.ncbi.nlm.nih.gov/compound/5281792
